# Convergent Exaptation Alu Id GSE89588 2

Organism: Mus musculus
Source: Enrichr library RNAseq Automatic GEO Signatures Mouse
Set type: genes differentially expressed between conditions of a GEO RNA-seq study

Up-regulated or higher (250):
Cxcr4 Kctd15 Chrna1 Ssbp2 Cap2 Zfp410 Bcl2l2 Cdkn2c Igfbp2 Ccdc137 Ankrd13a Pithd1 Lix1 Lrp4 Rdx Rell1 Slc3a2 Sirt3 Cdkn2aip Asph Sapcd2 Pex19 Dhps Casp3 BC034090
Mxd3 Ca2 Lman2 Ttn Nrm Brd2 Taf1a Rangap1 Igfbp5 Fsd1l Smg1 Peg3 Tbl2 Impact Ca3 Strip2 Eif4a2 Atf5 Tsr2 Gm21092 Ddx39a Med20 Smg5 Skp2 Luc7l
Gorab Mlst8 Kansl3 Smg6 Prx Ubl4a Snhg16 Lsp1 Gxylt1 Paip2b Nhlrc3 6820431F20Rik Fbxl2 Zfas1 Atg12 Sema3a Man1b1 Dync1i1 Slc25a38 9330159F19Rik Spry2 Mrm1 Ddit3 Ogn Hycc1
Anapc16 Fktn Mest Gtpbp8 Plscr3 Slc1a3 Jun Necap2 Pimreg Serpinb1a Napb Urm1 Tnnt1 E2f2 P3h4 Ryr3 Sesn1 Ddx50 Islr Mtss2 Pdk1 Rabep1 Susd5 Cd200 Robo2
LTO1 Tgfb3 Fndc1 Gpt2 Peg10 Pdgfc Phex Cmtm4 Olfm1 Tspan14 Rad51ap1 Nelfb Stbd1 Cdk5r1 Bbs4 Edil3 Ccng2 Ifrd1 Asf1b C1qtnf3 Tmed1 Cenpa Rab8b Ntmt1 Pbk
Heyl Kctd7 Ss18 Nek2 Cavin2 Cdca3 Gdf11 Arf2 Sobp Dio2 Cnpy4 Hnrnpdl Tmem161a Slc9a9 Hyou1 Klhdc10 Smg9 Nsl1 Neil3 Vegfc Lmnb2 Samd8 Slc36a4 Ccdc77 Pwp2
2700099C18Rik Slc7a5 Lrrc17 Parp6 Phf19 Ank1 Prpsap1 Ccdc50 Slc16a3 Itpa Dipk2a Rdh13 Fam8a1 Cep41 Sgcb Kif15 Nek9 Pmm2 Hgh1 Kif2c Cenpf Pknox2 Fbxo5 Pde1a Cenpi
Tmod1 Gabarapl1 Npnt Zdhhc2 Zfp346 Selenoh Ptp4a1 Slc16a1 Srpx2 Anks3 Rfesd Eps15 Pak2 Rbm24 Gadd45g Rassf1 Atf4 Adgrl1 Eif4e2 Osgin1 Gnai1 Rcc1l Snrpb Atp2a1 Sema6a
Surf4 Bcat1 Eif5 Gm6483 Pitx3 Sulf1 Cdk16 Chrnd 9430015G10Rik Mettl2 Mzt1 Chac1 Acvr2a Stac3 Bcl7b Top2a Chmp3 RP24-560O24.2 Zic1 Cip2a Zwilch Usp15 Itfg2 Celf4 Upf2
Clmp Nupr1 Ptbp3 Tspan9 Tk2 Fgfr4 Wdr4 Med22 Trub2 Uqcc1 Slf2 Chrng Myf5 Tsc22d3 Pif1 Vcpkmt Ska1 Ccdc134 Ercc8 Plp2 Ywhah Xndc1 Sec61a2 Zim1 Selenof

Down-regulated or lower (250):
Cdkn1a, Fosl2, Bdnf, Ccn1, Cbs, Gjb4, Glrx3, Plcd1, Axl, Fxyd5, Cpt1a, Irgm1, Sdc3, Acsbg1, Nmnat2, Plin2, Rin2, Fosl1, Lgals9, Actn1, Galk2, Thbs1, Spint1, Stap2, P2rx6,
Sema7a, Lgr6, Tcn2, Akap12, Ddah1, Msln, Rhobtb2, Rnf144b, Snrk, Tkt, Pierce1, Rps27l, Cd34, H1f2, Mgst1, Crebl2, Slc19a2, Tcea3, Plk2, Mgst2, Tap2, Col5a3, Gsto1, Clmn, Ctxnd1,
Sod3, Cat, Ak1, Prkca, Hba-a1, Gjb3, Fhl2, Adss1, Plek, Lasp1, Pold4, Vdr, Slc48a1, Col18a1, Selp, Endod1, Pla2g6, Foxq1, S100a11, Anxa3, H2bc4, Osbpl3, Ei24, Limk2, Tes,
Apcdd1, Cdh13, Atosa, Lgals3bp, Clip4, Trp53, Capg, Cystm1, Thbs2, Timp3, Gsta4, Mdm2, Esd, Ecm1, Gsta1, Dcxr, Magi1, Acot7, Tmem176b, Ereg, Cdc34, Acad11, Neurl3, Cx3cl1, Fbln2,
Hagh, Cgnl1, Als2cl, Ano1, Fblim1, Zmat3, Ltbp1, Nceh1, Tcp11l2, Htra1, Lamb3, Ephx1, Pkp2, Plin4, Pml, Btg2, Rigi, Nefl, Nqo1, Ptpn22, Twist2, Mt1, Lxn, Inf2, Itgb5,
Krt19, Ada, Ece1, Apobr, Man2b2, Ctsh, Tafa5, Card10, Daam2, Tm4sf1, Wipi1, Dhrs3, Nuak2, Hoatz, Whrn, Upf1, Galnt6, Kctd11, Ccng1, Sorbs3, Abhd4, Gne, Thyn1, Mgst3, Tinagl1,
Manba, G6pdx, Galnt18, Kank3, Ccnd1, Tbc1d2, Hbegf, Cyp1b1, Ptk2b, Dglucy, Rap1gap, Anxa8, Lamb1, Sqor, Alox5, Dcaf4, Krt13, Thbd, Mmd, Pik3cb, Nipal1, Crim1, Eps8l2, Rasa4, Sgk1,
Nfatc1, Rab32, Hacd4, Eeig2, Cd24a, Ngf, Ccn2, Mxd4, Nrn1, Gstm2, Ntn4, Trp53inp1, Hmga2, Pgd, Triobp, Cxcl12, Psrc1, Tmem171, Kirrel3, Gdpd5, Fmnl1, Layn, Ifngr2, Srgap3, Aldh3a1,
Steap3, Nherf1, Rab11fip1, Ankrd1, Ppp3ca, Ass1, Cdc42bpg, Fcgbpl1, Ajuba, Csf1, Nr1d1, Ccnd2, Bbln, Plekhn1, Ptp4a3, Tmem37, Ly6e, Angptl4, Nptx1, Gsta2, Bcl2l1, Kcnk2, Fndc10, Myh9, Rnpep,
Arhgef18, Tbx3, Chmp4c, Capn1, Rhoc, Acy3, Eda2r, Slc22a23, Pmepa1, Cryab, Crlf1, Areg, Plpp3, Pparg, Ctnnal1, Ptprk, Dbp, Ces2g, Tnip1, Atg9b, Trib1, Atp1a3, Slc6a8, Dhcr24, Tmem86a

Study: GSE89588
